Gene set: Chlorpropamide-269 mg/kg in CMC-Rat-Heart-1d
Species: Rattus norvegicus
Database: Enrichr library DrugMatrix
Set type: genes differentially expressed in rat or human cells and tissues after a compound
Resource: https://ntp.niehs.nih.gov/drugmatrix/

Up-regulated or higher (263):
Acadl, Acadm, Acat1, Ackr3, Acox1, Actn2, Adora3, Adprhl1, Agrn, Akap17a, Akr1b1, Alas1, Aldh6a1, Alpk3, Ankrd10, Anp32e, Ap2m1, Arhgap21, Asxl1, Atp1b1, Atp2b1, Atp5f1a, Banf1, Bcap31, Bckdhb,
Bckdk, Bmal1, Brox, C13h1orf115, Canx, Capn15, Cav1, Ccdc141, Ccl6, Ccnt2, Cd36, Chst10, Ckm, Clic2, Clpx, Coq10a, Cox10, Cox18, Cox5a, Cox6a2, Cox8b, Cpd, Cpeb4, Cryab, Cs,
Cul3, Cxxc5, Dapk1, Ddc, Ddit4l, Dennd2b, Dennd5a, Dhrs11, Dhrs7c, Dlc1, Dock9, Dsp, Dyrk2, Efr3a, Egln1, Ehd2, Eif5b-ps1, Emc10, Ets1, Faap24, Fabp4, Fam120a, Fam89b, Fitm2, Fth1,
Fundc1, Gja1, Glod5, Gnb1, Gpc1, Hadh, Hadhb, Hand1, Hectd1, Herpud1, Hmg20b, Hmgn3, Hp1bp3, Hrc, Hrg, Hspa8, Hspb6, Htra3, Idh3g, Inhbe, Ints13, Irf2bpl, Isg20l1, Ivd, Jam2,
Jup, Kcna2, Klc1, Laptm4b, Ldb3, Ldhal1, LOC120101643, Lsm14a, Ltbp4, Luc7l2, Man1c1, Marchf6, Mavs, Mdh2, Mfn1, Mfn2, Micos10, Mknk1, Mlip, Mllt6, Mlycd, Mmp2, Mmrn2, Mpc1, Mrfap1,
Mrpl28, Mrps9, Msl1, Msl2, Mtus1, Myadm, Mybpc3, Myh9, Mylk3, Mypn, Ncoa1, Ndel1, Ndufb10, Ndufb5, Ndufb8, Nedd4, Nexn, Nfyc, Nlgn2, Nnt, Nptxr, Nudt4, Pabir1, Pacsin2, Pcca,
Pcdh19, Pcmtd2, Pcsk6, Pde4dip, Pdia3, Pdk2, Pfkm, Phldb1, Plec, Plk2, Plxnd1, Pmpca, Pnpla2, Pnrc1, Pole4, Popdc2, Ppfibp1, Ppp1cb, Ppp2cb, Ppp4r3a, Prdx2, Prickle3, Prkar1a, Prkar2a, Prph,
Psmb7, Psmd12, Ptp4a3, Ptpn11, Pts, Pyroxd2, R3hdm2, Ramp2, Rbm39, Rcan2, Rere, Rexo2, Rhot1, Rmnd5a, Rnpep, Rpl23, Rrp7a, Rsad2, Rtl8a, Rtn2, S100b, Samm50, Schip1, Scn4a, Sdcbp,
Sdhb, Selenbp1, Selenop, Serf2, Sertad2, Shank3, Slc12a7, Slc16a1, Slc25a3, Slc38a2, Slco2b1, Slu7, Smad5, Smpd1, Smurf2, Snx3, Snx33, Sorbs1, Sorbs2, Spop, Sptbn1, Srsf11, Srsf5, St3gal6, Stard7,
Suclg1, Tacr1, Tcea3, Tcf4, Tek, Tfam, Tgoln2, Tie1, Tjp1, Tle5, Tmem14c, Tmem256, Tmem38a, Tmem65, Tnni3k, Tns1, Tpd52l1, Tpm1, Trak1, Trappc13, Tsen34, Tspan12, Tspan3, Ttn, Ubr4,
Ubr5, Ucp2, Urod, Use1, Usp14, Vdac3, Vps29, Wnk1, Ywhah, Zdhhc4, Zfand6, Zfp36l1, Zfp36l2

Down-regulated or lower (336):
Pacc1 Pfdn5 Timm21 Napa Rps17 Psmd3 Col1a1 Rpl10a Pitpnb Rpl21 Rack1 Sirt5 Mrps24 RGD1561181 Ltap1 Ndufa3 S100a4 Dnaja2 Hsbp1 Mcrip2 Tcp1 Fgl2 Macrod1 Vdac2 Cox7a2l
Ldha Smarcd3 Ppa1 Tnni3 Tmem223 Retsat Tln2 Mrpl4 LOC690109 Cope Psme1 Mrpl32 Serpini2 Mrps5 Id1 Rarres2 Chmp6 Copz1 Cdc42 Dnpep Mrpl15 Mrps16 Lman1 Slc25a4 Tob2
Lamtor2 Klhl41 Cdc50a Cops9 Tsen15 Churc1 Spink8 Mrpl27 Psmc1 Sumo3 Tppp3 Vegfa Lamtor3 Tpm4 Eif2s1 Apoe Glrx3 Smyd2 Gda Fbln5 Degs1 Txn1 Rpl32 Nfib Bhlhe41
Ift43 Psmb3 Ubqln1 Mdh1 Plekhf1 Stat3 Ndufs7 Lmod2 Tuba1b Per1 RGD1564906 Snw1 Pdlim3 Wdr83os Habp4 Decr1 Btf3 Sertad1 Postn Mbd3 Dab2ip Esd Cavin1 Nme2 Wdr1
Cavin3 Wsb2 Ldhb Iqsec2 Igfbp5 RGD1563521 Cavin2 Arl1 Akr1a1 Rpl6 Tceal8 Hspb3 Rps11 C1h11orf58 Enc1 Ube2b Tagln2 Abhd8 Acta2 Rps5 Txnip Rpsa Id3 Acta1 Esam
Ndufaf8 Hmgn1 Marcksl1 Dcn Btg2 Sulf2 Rps15 Pdlim4 Kdelr1 Acads Acyp1 Gadd45gip1 Pxmp2 Rps19 Vamp4 Hspe1 Rpl10 Scn1b Pln Col4a5 Palm2akap2 Ccnd2 Psme2 Hspb8 Popdc1
Dus1l Rpl39 Ybx3 Nap1l4 Rps10 Qki Hspb7 Sln Ccng1 Nme1 Plaa Tmem50b Trappc2l Coq7 Plin3 Rps20 Dohh Ccn2 Tmem82 Gpx3 Pcbp1 Psmd6 Tpm2 Tsc22d4 Mrpl9
Rnf114 Tnfrsf12a Wbp1l Pmvk Eln Trim72 Eef2 Snrpb Anapc5 Usp2 Ndufa5 Mrps25 Uqcrc2 Atp5f1c Ndufb11 Eef1g RGD1565157 Mrpl45 Grpel1 Sec11a Asic3 Rela Xirp1 Atp5po Rps8
Tagln Uqcrh Sparc Mrps7 Trir Myh11 Atp5mc3 Guk1 Araf Cfap20 Obscn Ehd4 Mfge8 Manf Fads3 Trpc4ap Msrb1 Eef1b2 Abra Kdelr2 Fkbp1a Shb Sert1 Cstb Katnbl1
Tprg1l Csrp3 Kmt2b Col4a1 Rab5if Ugp2 Cox17 Arid2 Snrpel1 Eif2s2 Sub1 Tmem11 Rangrf Immt Tceal9 Gadd45a Col6a3 Fbxw5 Mgp H1f0 Calm3 Rhoc Tmem126a Rbis Tubb4b
Cd48 Mrpl17 Dstn Plpp7 Ndufaf3 Rpl12 Rps6 Casq2 Rock2 Ppp2ca Itgb1bp2 Ghdc Cycs Ndufb7 Depp1 Aoc3 Ppp1ca Ccn3 Kank1 Stmn1 Anxa1 Npm1 Copb2 Csrp1 Psmd2
Hspa5 Cipc Atp6v1c1 Arf4 Cacna2d1 Mrps35 Atp5f1d Vim Clu Cyp51 Adsl Nsa2 Amhr2 Adamts1 Selenof Pcolce Inpp5a Shmt2 Fam98a Dync1li2 Ptgis Casq1 Acaa2 Mrpl41 Lmcd1
Psma4 Eif5 Timm17a Pkdcc Itga7 Cnn1 Ddx27 Pgap6 Fam162a Efnb3 Sar1b Ppp2r1b Wdr18 Cuta Dynll1 Sec11c Penk Gipc2 Chpt1 Ctsh Ran Necap1 Lamtor1 Abi1 Flna
Fam111a Lgals1 Atp5mc1 Acot13 Gbe1 Tsc22d1 Tbca Sdhd Gsta2 Fbxo9 Hdip1
